Organism: Mus musculus
Source: Enrichr library RNA-Seq Disease Gene and Drug Signatures from GEO
Set type: genes differentially expressed between conditions of a GEO RNA-seq study
Resource: http://www.ncbi.nlm.nih.gov/geo/

Up-regulated or higher (495):
Gm12671, Npc2, mt-Co2, Cct3, Tuba1a, Far1, Hspa4, Fads3, Hyou1, Prss23, Anxa1, Eif3e, Rps3, Rps2-ps13, Pcolce, Ftl1, Hnrnpa3, Gm10123, Slc25a3, Calr, F3, Pdrg1, Zc3h15, Ghitm, Spp1,
Eif1, Rpsa, Mcfd2, Bcat1, Nptn, Pabpc1, Ptms, Ube2d3, Amotl2, Hnrnpa0, Rps7-ps3, Tcp1, Ccl2, Ddit3, Tpm1, S100a4, Ereg, Ssb, Gm7336, Rab1a, Ldha, Hnrnpdl, Denr, Shmt2, Bax,
Rabggtb, Rpl10a, Nfil3, Cct5, Ccn4, Rps12, Ppp1r15a, Cfl1, Gdi2, Ywhaz, Rps5, Epha2, Hspa9, Canx, Lonp1, Calm2, Ptgs2, Sgk1, Rpl24, Chac1, Csf1, Cars1, Hnrnpc, Rhob, Wdr1,
Ctsd, Rpl18a, Snrnp70, Serpinh1, Tceal9, Atp2a2, Rplp0, Prkar1a, Manf, Ctsl, Eef1d, Rpl3, Cdc42, Rcan1, Rcn1, Hnrnpu, Cct2, Tmsb4x, Npm1, Calu, Dlc1, Arpc2, Cited2, Ddx5, Hnrnpa1, Sh3bgrl,
Derl1, Rassf1, Rheb, Yars1, Trib3, Erp29, Serp1, Rpl23a, Lgals1, Itm2c, Pfn1, Enah, Csnk1a1, Anxa6, Chmp4b, Rpl18, Jag1, Ssr3, Rbm3, Cct8, Dstn, Ilk, Pdia3, Slc20a1, Rsl1d1,
Zc3h7a, Sesn2, S100a10, Saraf, Lars1, Cdv3, Srsf3, Actb, Rps20, Serpinb6a, Hsp90aa1, Tsc22d1, Syvn1, Dnajb11, Laptm4a, Hnrnpf, Edem1, Jun, Atp5f1a, Eif5, Herpud1, Gm12918, Txnrd1, Myl12a, Gm4332,
Cdkn1a, H13, Lamp1, Actg1, Gm9843, Bhlhe40, Kpnb1, Rtn4, Asns, Anxa5, Hspb1, Tpt1-ps3, Cdk4, Prkcsh, Tmed5, Timp1, Sqstm1, Gtpbp4, Oat, Ppia, Slc7a5, Vegfa, Slc3a2, Csrp1, Hnrnpk,
Rpl41, Srsf6, Cdc37, Fosl1, Cct7, mt-Atp6, Eef1a1, Rpl27-ps3, Cnn2, Gm11425, Vdac2, Hbegf, Prelid1, Matr3, Tes, Id3, Rpl13a, Ap2m1, Nus1, Cpe, Hmgn1, Mesd, Ecm1, Eprs1, Noct,
Rpl4, Rpl19, Eif3d, Arf4, Nap1l1, Nme2, Itgb1, Tsc22d2, Ranbp1, Hspa8, Morf4l1, Sar1a, Tars1, Srsf5, Cav1, Egr1, Mfge8, Nupr1, Rpl26, Eif6, Akr1a1, Eif5a, Aldoa, Wsb1, Trim28,
Nfe2l1, Eef2, Cnbp, Ptp4a2, Tagln2, Pebp1, Capns1, Gorasp2, Rps6, Rpn1, Bsg, Filip1l, Anp32b, Hnrnpm, Rars1, Eif4ebp1, Efemp2, Itga5, Rhoa, Tbrg1, Sdf2l1, Ptp4a1, Rps24, Gm5537, P4hb,
Pdia6, Eno1b, Naca, Rpl6, Ccng1, Tagln, Eif3a, Xbp1, Nucleolin, Skil, Psmd8, Rpl15-ps3, Gadd45g, Trim35, Ubb, Rps10, Gars1, Actr3, F2r, Rbm39, Pmepa1, Lmna, Ywhae, Cdc42ep3, Kdelr2,
Gnl3, Anxa3, Fkbp9, Plk2, Serinc1, Srsf2, Cct4, Rrbp1, Lif, Rps27a-ps3, Strap, Rhoc, Ipo7, Hnrnph1, Gm9396, Oaz1, Serpinf1, Set, Mrfap1, Spcs3, Tmed9, Zyx, Dnaja2, Serpine1, Ccn2,
Rps3a2, Tgif1, Tpm3-rs7, Col5a2, Phgdh, Cd44, Hsp90b1, Fermt2, Snx5, Ybx1, Rpl14, Pkm, mt-Nd6, Col1a2, Eef1g, Mthfd2, Cwc22, Gadd45b, Anxa2, Rpl7, Rpl21, Odc1, Ankrd1, Pdlim5, Tubb5,
Mdh2, Fkbp1a, Dusp5, Ugdh, Rpl7a, Gsto1, Rpl9, Eif5b, Pdia4, Tmbim6, Tm9sf3, Hdlbp, Gm15459, Ifrd1, Psat1, Slc39a7, Ppib, Eif1a, Pgk1, Acta2, Cyb5r3, Txnip, Rac1, Ran, Hdgf,
Gm10359, Lman2, Myc, Ier2, Atf4, Fhl2, Rpn2, Eif3c, Ddost, Myl6, Myl9, Txn1, Eif4a1, Btf3, Sparc, Clic1, Rpl10-ps3, Ctps1, Tmed2, Ddx21, Rpl10a-ps1, Creld2, Tgfb1i1, Eif4a2, Lars2,
Brd2, Tnfrsf12a, Ipo5, Fhl1, Rpl3-ps1, Tpm2, Surf4, Phldb2, Tpm4, Cd63, Actr2, Gabarap, Tpt1, Rbm15b, Gadd45a, Rps14, Klf6, Pdlim7, Rnd3, Ube2s, Serbp1, Eef1b2, Bdnf, Psap, Phlda1,
Ier5, Zfas1, Rps3a3, Junb, Fth1, Rps6-ps4, Uso1, Bzw1, Eif4g2, GM10800, Crlf1, Dnajc10, Zc3h11a, Rcn3, Lrrfip1, Rplp1, S100a6, Dnajc3, Gm15500, Ptma, Stt3a, Rps19, Ier3, Arpc4, Ftl1-ps1,
Serf2, Sel1l, Ehbp1l1, Etf1, Arhgef2, Eif2s2, Rplp2, Cyb5r1, Nopchap1, Rpsa-ps10, Sec61a1, Arhgdia, Clta, Morf4l2, Eno1, Hsp90ab1, Hmga1b, Selenos, Rps12-ps3, Prdx1, Hnrnpa2b1, Nars1, GM20388, Esd, Dnajb9,
Atp5f1b, Hmox1, Rpl22, Nop58, Kctd11, Rpl8, Pgam1, Rps4x, Eif3b, Rps9, H3f3b, Capzb, Vim, Gm4366, Slc25a4, Rpl10-ps1, Arf1, Errfi1, Gm8355, Rgs16, Eif4h, Rpl17, Map2k3, Mdm2, Sars1,
Gm15501, Ccn1, Sat1, Rack1, Rpl3-ps2, Rpl37a, Gnas, Atf3, Cox4i1, Nucb1, Fhl3, Hspd1, Ssr1, Sec63, Ddx50, Copb1, Vcp, Calm1, Nop56

Down-regulated or lower (496):
2900026A02Rik, 5031439G07Rik, Aak1, Abcc1, Abr, Acaca, Acly, Acsl1, Actn1, Actn4, Adam12, Adam19, Adamts12, Adamtsl1, Adcy6, Adgra2, Adgrl1, Adipoq, Aebp1, Aff4, Ago2, Agrn, Ahnak, Ahnak2, Akap12,
Akap13, Amot, Amotl1, Angptl2, Ank, Ankrd17, Ankrd50, Ankrd52, Anpep, Aoc3, Apc, Apoe, Aqp1, Arhgap23, Arhgap31, Arhgap35, Arhgef12, Arhgef17, Arid1a, Ash1l, Atp11a, Atp1a1, Atp5mc2, Atp6-ps, Atp8b2,
Atrn, Atxn1l, B4galt5, Bace1, Bahcc1, Baz2a, Bcl9l, Bgn, Birc6, Bltp1, Bmp1, Bptf, C3, Ca3, Cabin1, Cad, Carm1, Cavin1, Cbl, Cbx5, Cbx6, Ccnd2, Cd248, Cd276, Cdc42bpb,
Cemip, Cemip2, Cep170b, Cep250, Cfd, Cgnl1, Chd3, Chd4, Chd8, Chd9, Chpf2, Chst11, Cic, Cidec, Clasp1, Clip2, Cltc, Cluh, Cnot1, Cnot12, Col12a1, Col4a1, Col4a2, Col4a5, Col5a1,
Col6a1, Col6a2, Col6a3, Crim1, Cspg4, Ctdsp2, Ctnnd1, Ctxnd1, Cux1, Cyp2e1, Dab2ip, Dag1, Dcbld2, Ddb1, Ddi2, Ddx17, Dennd4c, Dgat2, Dhcr24, Dido1, Dip2a, Dlg5, Dnajc13, Dock5, Dot1l,
Dpysl3, Dst, Dvl3, Dync1h1, Dysf, Ece1, Ehd2, Eif4g1, Emilin1, Emp1, Ep300, Ep400, Erc1, Extl3, Fabp4, Fam120a, Farp1, Fasn, Fat1, Fat4, Fau, Fbln2, Fbln5, Fbn1, Fhod1,
Flii, Flna, Flnb, Flnc, Fndc3b, Foxk1, Fryl, Fscn1, Furin, Fyco1, Fzd7, Galnt2, Galntl6, Gapdh, Garre1, Gcn1, Glg1, Gm14667, GM20425, Gm20431, Gm28661, Gm42674, Gm42715, Gm45234, Gm9800,
Gna11, Gns, Golim4, Gpc1, Gpd1, Grb10, Gsn, H6pd, Hcfc1, Heatr5a, Hectd4, Herc1, Herc2, Hip1, Hipk2, Hipk3, Cpd, Hp, Hspg2, Htt, Huwe1, Iffo2, Igf1r, Igf2r, Inf2,
Inhba, Inppl1, Ints1, Ipo9, Iqgap1, Iqsec1, Irs1, Itga11, Itgav, Itgb3, Itpr3, Itpripl2, Jcad, Jup, Kank2, Kat6a, Kif1a, Kif1b, Kirrel1, Klf13, Klhl21, Kmt2a, Kmt2b, Kmt2d, Kmt2e, Lama2,
Lama5, Lamc1, Lasp1, Ldlr, Leng8, Limk1, Lipe, Lnpep, Loxl1, Loxl2, Loxl3, Loxl4, Lpl, Lpp, Lrp1, Lrp5, Lrp6, Lrrc32, Lrrk1, Ltbp2, Ltbp3, Luzp1, Macf1, Man2a1, Man2a2,
Man2b2, Map1a, Map1b, Map4, Mapkbp1, Marveld1, Mast2, Mast4, Mdn1, Mef2d, Megf8, Mettl3, Mgat5, Mgll, Mical2, Micall1, Midn, Mki67, Mknk2, Mmp14, Mrc2, Msn, mt-Co1, mt-Cytb, mt-Nd2,
mt-Nd4, mt-Nd4l, mt-Nd5, Mtcl2, Mtor, Mxd4, Mycbp2, Myh10, Myh11, Myh9, Myo10, Myo1e, Myo1c, Myo5a, Myo9b, Myof, Nacc1, Nacc2, Nav1, Nav2, Ncam1, Ncor1, Ncor2, Ndst1, Nedd4, Neo1,
Neu1, Nfat5, Nfic, Nfix, Niban2, Nid1, Nid2, Nisch, Notch1, Notch2, Nphs1, Npnt, Nrp1, Nsd1, Nt5dc3, Nup188, Nup214, Oaf, Ogdh, P3h4, Pakap, Palld, Pappa, Parvb, Pbxip1,
Pcdh19, Pcdhgc3, Pck1, Pcnx3, Pcx, Pdgfrb, Peak1, Peg10, Pgam1-ps2, Phldb1, Pi4ka, Piezo1, Pip4k2b, Pip5k1c, Pitpnm2, Plec, Plekhg2, Plin1, Plin4, Plxna1, Plxnb2, Pnpla2, Polr2a, Pom121, Ppp1r9b,
Prkar2a, Pkd1, Prpf8, Prr12, Prrc2a, Prrc2b, Prrc2c, Prune2, Ptbp1, Ptk7, Ptpn11, Ptpn14, Ptpn23, Ptprf, Ptprg, Ptprs, Pxdn, Tns1, Rab43, Rap1gap2, Rapgef1, Rbms2, Retreg3, Rgp1, Ripor1,
Rnf145, Rnf44, Rpl15, Rpl27, Rpl28, Rpl31, Rpl37rt, Rpl39, Rps29, Rps8, Rusc2, Rxra, Sacs, Samd4b, Sbf1, Cd36, Scd1, Scd2, Sdc3, Sema7a, Setd1a, Setd7, Sh3pxd2a, Sh3pxd2b, Shc1,
Shroom4, Sidt2, Sipa1l3, Ski, Slc1a5, Slc6a6, Slit2, Slit3, Smarca4, Smg1, Smo, Snrnp200, Son, Sorbs1, Spag9, Specc1, Speg, Spen, Sptan1, Sptbn1, Srcap, Srebf2, Srpk1, Srrm2, Ssh1,
St3gal2, Ston1, Sulf2, Svep1, Tanc1, Tcf20, Tead1, Tet3, Tgfb3, Thbs1, Thg1l, Thrsp, Timp2, Timp3, Tjp1, Tjp2, Tln1, Tln2, Tmem131, Tmem170, Tmem184b, Tmem245, Tnc, Tnks, Tnpo2,
Tnrc18, Tnrc6a, Tns3, Tpcn1, Trio, Trip12, Trrap, Ttc28, Ttyh3, Tulp4, Uba1, Ubap2, Ubap2l, Ubc, Ube3b, Uba52, Ubr4, Ubr5, Uhmk1, Unc5b, Usp24, Usp34, Utrn, Vcan, Vcl,
Vps13d, Wdfy3, Wdr6, Wdr81, Wnk1, Zbed6, Zbtb20, Zbtb7a, Zc3h7b, Zcchc14, Zcchc24, Zdhhc5, Zdhhc8, Zfhx3, Zfp106, Zfp609, Zmiz1, Zswim8, Zzef1

Gene set: Tunicamycin WSB-EiJ mice - primary Mouse Embryonic Fibroblasts GSE63756
Study: GSE63756
